Organism: Homo sapiens
Source: Enrichr library LINCS L1000 Chem Pert
Set type: genes differentially expressed after treatment with a drug or compound
Resource: https://clue.io/

Up-regulated or higher (26):
- CLU (clusterin)
- MIA2 (MIA SH3 domain ER export factor 2)
- APAF1 (apoptotic peptidase activating factor 1)
- CCR1 (C-C motif chemokine receptor 1)
- ZNHIT1 (zinc finger HIT-type containing 1)
- ZP2 (zona pellucida glycoprotein 2)
- ALG12 (ALG12 alpha-1,6-mannosyltransferase)
- NRTN (neurturin)
- TFDP1 (transcription factor Dp-1)
- GGCX (gamma-glutamyl carboxylase)
- ZNF839 (zinc finger protein 839)
- CCDC144A (coiled-coil domain containing 144A)
- ZRSR2 (zinc finger CCCH-type, RNA binding motif and serine/arginine rich 2)
- CHL1 (cell adhesion molecule L1 like)
- AKIRIN2-AS1
- PPP1R14B (protein phosphatase 1 regulatory inhibitor subunit 14B)
- DAXX (death domain associated protein)
- ACADL (acyl-CoA dehydrogenase long chain)
- BABAM2 (BRISC and BRCA1 A complex member 2)
- CIC (capicua transcriptional repressor)
- LOX (lysyl oxidase)
- AKR1A1 (aldo-keto reductase family 1 member A1)
- ADD3 (adducin 3)
- TPI1 (triosephosphate isomerase 1)
- ZNRF4 (zinc and ring finger 4)
- ZNF93 (zinc finger protein 93)

Down-regulated or lower (21):
ANO10 APOC4 ARL1 ASGR2 BCL6 BRCA2 CALR CDC25A CHD9 CNOT4 FOLH1 FUBP3 GJB3 GUCY1A2 HIF1AN IGFBP1 MBNL2 MTF2 P4HA2 TPD52L2 XPNPEP1

Set: CPC014 VCAP 24H-BRD-K30704475-10.0
